Set: prochlorperazine-1156
Species: Homo sapiens
Database: Enrichr library Old CMAP
Set type: genes differentially expressed after treatment with a drug or compound
Resource: http://www.broadinstitute.org/cmap/

Up-regulated or higher (100):
AP5Z1, IL24, WDFY3, PLK4, PMAIP1, SPN, NLRP1, SCAI, INHBE, RNFT1, CACNG4, SCARB1, LIMK2, DNAJB9, TCL6, PHLPP1, POLM, NCOA1, RCAN1, SIGLEC7, ARHGEF10, RIPK2, CCT8, PTGER4, HOXA9,
EPHA4, ADAMTS1, RMND5B, SWAP70, FLCN, OR2B6, MIR22HG, RBFOX1, TSC22D3, FHL3, IRX5, TRA, TRAF1, PARD3, VEGFA, MAP4, NCOA2, PDE8B, ACACB, PAK1, SULT1A2, TMEM231, KLF6, ZNF225, FCER2,
PYGB, RGS14, ARHGDIA, PTCD2, ZNF467, ALDH6A1, TTC33, CBLB, CLN8, GAREM1, CMAHP, BAZ1B, CTH, ACVR2A, SAPCD1, F5, SRSF7, AREL1, TEX261, ZNF552, CD14, SSH3, MTRF1L, RAB13, FKBP8,
CILK1, LTBP2, TRIP11, INHBA, SEPTIN9, ICAM2, NIPAL2, KIAA0753, SLC8B1, MITF, CCL4, PRDM10, DNAAF1, IFIT2, ENPP2, RECQL5, GNB5, KCNJ2, FXYD2, PLEKHF1, ZFP36L1, PAX8, SERPINE2, DKK2, MFSD11

Down-regulated or lower (100):
ACAD10, ADM, AGBL5, AHCTF1, ALG3, AP1G2, ARFGAP1, ARHGAP4, ARHGEF1, BAHCC1, BATF, BRPF1, C11orf21, C1QTNF3, C6orf47, CAPN15, CD81, CDKN1A, CHAF1B, CINP, CLSTN1, COQ2, DCLRE1B, DHRS3, DNAJC11,
DZANK1, EDC3, EEF2KMT, ENDOG, ERCC2, ERMAP, FBRS, FCGR2B, GALNS, GALNT6, GATAD2A, GIMAP6, GRWD1, GTF2F2, HAUS6, HEATR3, HEMK2, HILPDA, IFI6, IL4R, JMJD4, KLHDC4, KPTN, LOC285830, MAP1S,
MICA, MKS1, MOGS, NABP2, NAP1L4, NEIL3, NFS1, NRGN, NT5C, NTHL1, OCEL1, PLTP, POLR1G, PRKAR2B, PTPRCAP, PUS7, RAD54L, RAD54L2, RCC1L, RFWD3, RNF167, RPAP1, SEMA4D, SETD6, SKIC2,
SLC25A22, SLC36A1, SNORA21, SPR, STAG3L1, STRA13, TERT, THBS4, TLN1, TMA16, TMEM158, TSPAN32, TSSC4, TUBA3C, TUBA3D, TUBA4A, TYW2, UBE2NL, WT1, WT1-AS, YIPF3, ZBED1, ZNF324, ZNF408, ZNF629
